Organism: Homo sapiens
Source: Enrichr library LINCS L1000 Chem Pert
Set type: genes differentially expressed after treatment with a drug or compound
Resource: https://clue.io/

Up-regulated or higher (100):
ADCY3 ELP4 ATF2 NPHP4 BAX MPP3 KCNA2 NPBWR2 CD3E ID4 NRF1 FRS2 GPD2 NPM1 HUS1 EPS8 CFAP410 POGLUT2 AVIL COPS8 ESD ATP6V0A1 CA4 PKP3 GTF2H3
AMDHD2 PMPCA ID3 HUNK CLCNKB GRIN1 GNG5 PGM5 ETAA1 CENPN ITIH3 AURKA COPS7B ALPG MAPKBP1 TM9SF1 NAV2 ITGA2 CDC14B HDAC6 C2CD2L CCKBR PMP22 ARHGAP12 ADSL
CCDC144A ST3GAL6 FZD9 NR2F6 COCH RARB OGFRL1 ELK1 MFNG DCAF6 ATP6V0E1 BIRC2 WSB1 AKAP13 ZNF821 ENPP1 DNAH3 CYP2E1 IL16 WASHC3 CRYGB H2BC8 ITGB3 TBC1D1 AIF1
KRT5 ACTG1 GREM1 ITPR1 ADCYAP1 ALG12 CALU KAT2B PNLIPRP2 ASCL1 CCDC30 AMFR ADRA1A HBB VCAM1 GRK5 KCNQ2 ZNF83 NRIP3 KLHDC8A FAM182B CFH CAV2 ANXA2P2 IGHM

Down-regulated or lower (51):
ZSCAN12 KCNK5 RPL18 TNFRSF4 FGFR2 IL17RC SPEN NCR3 ZNF287 MELK SESN1 PTPN1 SMYD3 ECEL1 DUS2 HERC6 URI1 EXTL3 AQP1 SNHG20 CDK10 NXT1 LRP10 HLF FKBP4
FBXO9 BICD2 AQP9 TIMM9 DICER1 AJAP1 EED SSTR3 HESX1 EHD1 HLTF PTK2B DOK4 AURKA MAP2K2 CLDN7 ZSCAN16 CYP20A1 PLXNA1 FBXO7 ZZEF1 GNPDA1 CCND3 ZYX MTMR7
BLOC1S1

Gene list: CPC006 A549 6H-pp-30-11.1
